Fenofibrate_NCI-H23
Homo sapiens, Harmonizome dataset Tahoe Therapeutics Tahoe 100M Perturbation Atlas

Fenofibrate perturbation in NCI-H23 cell line (Tahoe Therapeutics)

Set type: drug perturbation
Association: gene-drug perturbation associations by differential expression of gene following drug perturbation
Measurement: gene expression by RNA-seq

Increased expression (100):
- HSP90AB1 (heat shock protein 90 alpha family class B member 1)
- AKAP12 (A-kinase anchoring protein 12)
- EEF1A1 (eukaryotic translation elongation factor 1 alpha 1)
- ERRFI1 (ERBB receptor feedback inhibitor 1)
- IMMP2L (inner mitochondrial membrane peptidase subunit 2)
- RAD51B (RAD51 paralog B)
- GRAMD1B (GRAM domain containing 1B)
- TPM3 (tropomyosin 3)
- CSDE1 (cold shock domain containing E1)
- HNRNPA2B1 (heterogeneous nuclear ribonucleoprotein A2/B1)
- TRIO (trio Rho guanine nucleotide exchange factor)
- THSD4 (thrombospondin type 1 domain containing 4)
- UBC (ubiquitin C)
- EXOC4 (exocyst complex component 4)
- ITPR2 (inositol 1,4,5-trisphosphate receptor type 2)
- DNAJC5 (DnaJ heat shock protein family (Hsp40) member C5)
- HNRNPU (heterogeneous nuclear ribonucleoprotein U)
- ENO1 (enolase 1)
- MACF1 (microtubule actin crosslinking factor 1)
- TXNRD1 (thioredoxin reductase 1)
- PRKDC (protein kinase, DNA-activated, catalytic subunit)
- PDE4D (phosphodiesterase 4D)
- PTK2 (protein tyrosine kinase 2)
- FMNL2 (formin like 2)
- ANKRD36 (ankyrin repeat domain 36)
- RPL3 (ribosomal protein L3)
- AGAP1 (ArfGAP with GTPase domain, ankyrin repeat and PH domain 1)
- SLC2A3 (solute carrier family 2 member 3)
- SNRNP200 (small nuclear ribonucleoprotein U5 subunit 200)
- PRELID2 (PRELI domain containing 2)
- MYH9 (myosin heavy chain 9)
- HSP90B1 (heat shock protein 90 beta family member 1)
- NPM1 (nucleophosmin 1)
- KCNMA1 (potassium calcium-activated channel subfamily M alpha 1)
- TANC2 (tetratricopeptide repeat, ankyrin repeat and coiled-coil containing 2)
- BBX (BBX high mobility group box domain containing)
- STAT1 (signal transducer and activator of transcription 1)
- EIF4B (eukaryotic translation initiation factor 4B)
- GBE1 (1,4-alpha-glucan branching enzyme 1)
- LRPPRC (leucine rich pentatricopeptide repeat containing)
- TM4SF1 (transmembrane 4 L six family member 1)
- CRIM1 (cysteine rich transmembrane BMP regulator 1)
- DOCK5 (dedicator of cytokinesis 5)
- SET (SET nuclear proto-oncogene)
- HSPA8 (heat shock protein family A (Hsp70) member 8)
- PPP6R3 (protein phosphatase 6 regulatory subunit 3)
- OGA (O-GlcNAcase)
- PGK1 (phosphoglycerate kinase 1)
- SMYD3 (SET and MYND domain containing 3)
- ZNF292 (zinc finger protein 292)
- TBC1D5 (TBC1 domain family member 5)
- DDX5 (DEAD-box helicase 5)
- NF1 (neurofibromin 1)
- YWHAE (tyrosine 3-monooxygenase/tryptophan 5-monooxygenase activation protein epsilon)
- CTTN (cortactin)
- ZFAND3 (zinc finger AN1-type containing 3)
- NHS (NHS actin remodeling regulator)
- XPO1 (exportin 1)
- ASAP1 (ArfGAP with SH3 domain, ankyrin repeat and PH domain 1)
- RERE (arginine-glutamic acid dipeptide repeats)
- AFF3 (ALF transcription elongation factor 3)
- ANP32E (acidic nuclear phosphoprotein 32 family member E)
- MDM2 (MDM2 proto-oncogene)
- BNIP3L (BCL2 interacting protein 3 like)
- CAMTA1 (calmodulin binding transcription activator 1)
- DYNC1H1 (dynein cytoplasmic 1 heavy chain 1)
- EIF3A (eukaryotic translation initiation factor 3 subunit A)
- WWOX (WW domain containing oxidoreductase)
- CEP250 (centrosomal protein 250)
- RBM39 (RNA binding motif protein 39)
- LUC7L2 (LUC7 like 2, pre-mRNA splicing factor)
- HNRNPA3 (heterogeneous nuclear ribonucleoprotein A3)
- ERC1 (ELKS/RAB6-interacting/CAST family member 1)
- PRKCE (protein kinase C epsilon)
- ZNF638 (zinc finger protein 638)
- SMAD3 (SMAD family member 3)
- IGF1R (insulin like growth factor 1 receptor)
- PDIA6 (protein disulfide isomerase family A member 6)
- MCL1 (MCL1 apoptosis regulator, BCL2 family member)
- PDE10A (phosphodiesterase 10A)
- KTN1 (kinectin 1)
- CSGALNACT1 (chondroitin sulfate N-acetylgalactosaminyltransferase 1)
- BABAM2 (BRISC and BRCA1 A complex member 2)
- LDHA (lactate dehydrogenase A)
- CAND1 (cullin associated and neddylation dissociated 1)
- PTPN11 (protein tyrosine phosphatase non-receptor type 11)
- UBR5 (ubiquitin protein ligase E3 component n-recognin 5)
- TLK1 (tousled like kinase 1)
- MSH6 (mutS homolog 6)
- TRIP12 (thyroid hormone receptor interactor 12)
- EIF4G2 (eukaryotic translation initiation factor 4 gamma 2)
- CANX (calnexin)
- PPME1 (protein phosphatase methylesterase 1)
- MDGA2 (MAM domain containing glycosylphosphatidylinositol anchor 2)
- ANO6 (anoctamin 6)
- SYNCRIP (synaptotagmin binding cytoplasmic RNA interacting protein)
- HNRNPA1 (heterogeneous nuclear ribonucleoprotein A1)
- ANLN (anillin, actin binding protein)
- HDGF (heparin binding growth factor)
- UBE2H (ubiquitin conjugating enzyme E2 H)

Decreased expression (100):
- GAPDH (glyceraldehyde-3-phosphate dehydrogenase)
- EGR1 (early growth response 1)
- TMSB10 (thymosin beta 10)
- RPL35A (ribosomal protein L35a)
- IGF2 (insulin like growth factor 2)
- ACTG1 (actin gamma 1)
- RPS21 (ribosomal protein S21)
- WNT2B (Wnt family member 2B)
- RAB7A (RAB7A, member RAS oncogene family)
- LOC102724023 (glutamine amidotransferase class 1 domain containing 3B)
- EIF1 (eukaryotic translation initiation factor 1)
- PFN1 (profilin 1)
- FTL (ferritin light chain)
- VIM (vimentin)
- RPLP1 (ribosomal protein lateral stalk subunit P1)
- PABPC1 (poly(A) binding protein cytoplasmic 1)
- TFPI2 (tissue factor pathway inhibitor 2)
- CRK (CRK proto-oncogene, adaptor protein)
- NABP1 (nucleic acid binding protein 1)
- GNAS (GNAS complex locus)
- LRRC23 (leucine rich repeat containing 23)
- INTS6 (integrator complex subunit 6)
- PPDPF (pancreatic progenitor cell differentiation and proliferation factor)
- POLR2A (RNA polymerase II subunit A)
- REL (REL proto-oncogene, NF-kB subunit)
- RPL37A (ribosomal protein L37a)
- RPL36 (ribosomal protein L36)
- GSTP1 (glutathione S-transferase pi 1)
- ASTN2 (astrotactin 2)
- RPS19 (ribosomal protein S19)
- RPS15 (ribosomal protein S15)
- RPL5 (ribosomal protein L5)
- TAX1BP1 (Tax1 binding protein 1)
- ARPC2 (actin related protein 2/3 complex subunit 2)
- ELL2 (elongation factor for RNA polymerase II 2)
- RPL34 (ribosomal protein L34)
- GNB1 (G protein subunit beta 1)
- RPL28 (ribosomal protein L28)
- PPP1R10 (protein phosphatase 1 regulatory subunit 10)
- RPL12 (ribosomal protein L12)
- LMNA (lamin A/C)
- PNRC1 (proline rich nuclear receptor coactivator 1)
- DHFR (dihydrofolate reductase)
- BSG (basigin (Ok blood group))
- UBB (ubiquitin B)
- RPS23 (ribosomal protein S23)
- MAP1LC3B (microtubule associated protein 1 light chain 3 beta)
- RPLP0 (ribosomal protein lateral stalk subunit P0)
- FBXO11 (F-box protein 11)
- TAF1D (TATA-box binding protein associated factor, RNA polymerase I subunit D)
- RACK1 (receptor for activated C kinase 1)
- AGO3 (argonaute RISC catalytic component 3)
- VDAC1 (voltage dependent anion channel 1)
- RPS16 (ribosomal protein S16)
- NBEAL1 (neurobeachin like 1)
- PDLIM5 (PDZ and LIM domain 5)
- PPP4R3B (protein phosphatase 4 regulatory subunit 3B)
- MYPN (myopalladin)
- HERC4 (HECT and RLD domain containing E3 ubiquitin protein ligase 4)
- SRP54 (signal recognition particle 54)
- RPL36A (ribosomal protein L36a)
- ARMH4 (armadillo like helical domain containing 4)
- TUBA1B (tubulin alpha 1b)
- RPS8 (ribosomal protein S8)
- SLC25A3 (solute carrier family 25 member 3)
- SEC61G (SEC61 translocon subunit gamma)
- MLF2 (myeloid leukemia factor 2)
- AHCYL1 (adenosylhomocysteinase like 1)
- RPLP2 (ribosomal protein lateral stalk subunit P2)
- PIBF1 (progesterone immunomodulatory binding factor 1)
- JUN (Jun proto-oncogene, AP-1 transcription factor subunit)
- VCL (vinculin)
- UBE2B (ubiquitin conjugating enzyme E2 B)
- RPL7L1 (ribosomal protein L7 like 1)
- PHLDA1 (pleckstrin homology like domain family A member 1)
- RPL38 (ribosomal protein L38)
- COPB2 (coat protein complex I subunit beta 2)
- AFTPH (aftiphilin)
- KHDRBS1 (KH RNA binding domain containing, signal transduction associated 1)
- DCAF7 (DDB1 and CUL4 associated factor 7)
- LMAN1 (lectin, mannose binding 1)
- MYOM1 (myomesin 1)
- FAM177A1 (family with sequence similarity 177 member A1)
- RPS25 (ribosomal protein S25)
- UBE2I (ubiquitin conjugating enzyme E2 I)
- FOSB (FosB proto-oncogene, AP-1 transcription factor subunit)
- H3-3B (H3.3 histone B)
- CAVIN1 (caveolae associated protein 1)
- RAB5A (RAB5A, member RAS oncogene family)
- FSCN1 (fascin actin-bundling protein 1)
- PIP5K1A (phosphatidylinositol-4-phosphate 5-kinase type 1 alpha)
- RPL7A (ribosomal protein L7a)
- LASP1 (LIM and SH3 protein 1)
- TBCA (tubulin folding cofactor A)
- KANSL1L (KAT8 regulatory NSL complex subunit 1 like)
- RPL23 (ribosomal protein L23)
- GOLPH3L (golgi phosphoprotein 3 like)
- ZC3H15 (zinc finger CCCH-type containing 15)
- RPL8 (ribosomal protein L8)
- PCF11 (PCF11 cleavage and polyadenylation factor subunit)
